Organism: Mus musculus (genes given as human orthologs)
Source: ChEA3 benchmark signatures
Content: genes that go up after a single transcription factor is knocked out, knocked down or overexpressed (GEO study)

Genes (219):
ACTN2, ADAMTS18, ANKRD1, ARNT2, ASF1B, ASPM, ATAD5, BCHE, BIRC5, BLM, BRCA1, BRIP1, BUB1, BUB1B, CACNA2D2, CALB2, CAND2, CAPN6, CASQ1, CASQ2, CCL11, CCNB1, CCNE1, CCNE2, CCNF,
CDC20, CDC25C, CDCA2, CDCA3, CDCA5, CDCA7, CDCA8, CDH3, CDT1, CENPE, CENPF, CENPH, CENPI, CENPK, CENPM, CENPN, CENPP, CEP55, CFI, CHAF1A, CHEK1, CKAP2L, CLDN6, CLSPN, CLU,
CNIH2, CNKSR2, CNTFR, COL18A1, CRH, CSRP3, CYTL1, DAPL1, DCN, DCTD, DDIAS, DEPDC1, DGKK, DHFR, DLGAP5, DNPH1, DTL, DUSP9, E2F8, ECT2, EME1, ENPP3, ERCC6L, ESCO2, ESPL1,
EXO1, FABP7, FANCI, FAR2, FBLN7, FBN2, FBXO48, FIGNL1, FLRT2, FMOD, FSTL4, FUT9, GEN1, GINS1, GTSE1, H1-1, H1-10, H2AC4, H2BP2, H4C11, HCN4, HELLS, HIRIP3, HMMR, HOXB5,
HS6ST2, HSPB7, IBSP, IGDCC4, IGFBP2, KIF11, KIF14, KIF15, KIF18A, KIF20B, KIF23, KIF2C, KNTC1, KRT4, LIG1, LIN7A, LMNB1, LRCH2, LRR1, LRRN1, LRRN3, LUM, MAD2L1, MCM10, MCM2,
MCM3, MCM5, MCM7, MCM8, MELK, MEX3A, MIA, MIS18BP1, MSI1, MTBP, MYH6, MYL7, NCAPD2, NCAPG, NCAPG2, NDC1, NDC80, NLGN3, NMRAL1, NPPA, NTM, NUDT10, NUDT11, NUP43, NUSAP1,
P2RX2, P4HA3, PBK, PCSK6, PHGDH, PLK1, PLN, PLPPR5, PMF1, POLA1, POLE, POLE2, POPDC1, PRIM1, PRR11, PSRC1, PTN, RACGAP1, RAD51, RAD54B, RAD54L, RIMKLB, RNF157, RPS6KA6, RTL3,
SCARA3, SCYL3, SFRP2, SGO1, SHCBP1, SKA3, SKP2, SLC26A7, SLC35F1, SLC38A1, SLC38A4, SLITRK6, SMPX, SORBS2, SPAG5, SPC24, SPC25, SPTSSB, ST6GAL2, STIL, SUV39H2, SYCE2, SYNDIG1, SYNPO2, TACC3,
TBX20, TCEAL3, TCF19, TICRR, TIPIN, TMEM54, TNNI1, TONSL, TPX2, TRIM59, TTK, TUBE1, UCHL1, UHRF1, VASH2, VCAN, WDHD1, WEE1, ZDBF2

Experiment: HMGA2 KO MOUSE GSE55340 CREEDSID GENE 48 UP
